LJP006 HT29 24H-sorafenib-10
Homo sapiens, Enrichr library LINCS L1000 Chem Pert

Set type: genes differentially expressed after treatment with a drug or compound
Resource: https://clue.io/

Up-regulated or higher (57):
- ARMCX1 (armadillo repeat containing X-linked 1)
- EIF4EBP1 (eukaryotic translation initiation factor 4E binding protein 1)
- EEF1A2 (eukaryotic translation elongation factor 1 alpha 2)
- TRAM1 (translocation associated membrane protein 1)
- SERPINE2 (serpin family E member 2)
- KDELR3 (KDEL endoplasmic reticulum protein retention receptor 3)
- GULP1 (GULP PTB domain containing engulfment adaptor 1)
- MAGED1 (MAGE family member D1)
- IFIT1 (interferon induced protein with tetratricopeptide repeats 1)
- SLC39A14 (solute carrier family 39 member 14)
- DNAJB2 (DnaJ heat shock protein family (Hsp40) member B2)
- NR3C1 (nuclear receptor subfamily 3 group C member 1)
- PRSS23 (serine protease 23)
- PDGFRL (platelet derived growth factor receptor like)
- IPO13 (importin 13)
- AKR1C1 (aldo-keto reductase family 1 member C1)
- TSC22D3 (TSC22 domain family member 3)
- H2AC6 (H2A clustered histone 6)
- DDIT4 (DNA damage inducible transcript 4)
- DHRS7 (dehydrogenase/reductase 7)
- NREP (neuronal regeneration related protein)
- ARMCX3 (armadillo repeat containing X-linked 3)
- CPE (carboxypeptidase E)
- DEPTOR (DEP domain containing MTOR interacting protein)
- DAPK1 (death associated protein kinase 1)
- CREB3L2 (cAMP responsive element binding protein 3 like 2)
- ACSF2 (acyl-CoA synthetase family member 2)
- GAS6 (growth arrest specific 6)
- SORL1 (sortilin related receptor 1)
- AKR1C2 (aldo-keto reductase family 1 member C2)
- ASNS (asparagine synthetase (glutamine-hydrolyzing))
- NIPSNAP1 (nipsnap homolog 1)
- ST6GALNAC5 (ST6 N-acetylgalactosaminide alpha-2,6-sialyltransferase 5)
- MTHFD2 (methylenetetrahydrofolate dehydrogenase (NADP+ dependent) 2, methenyltetrahydrofolate cyclohydrolase)
- H1-0 (H1.0 linker histone)
- CXCL12 (C-X-C motif chemokine ligand 12)
- CLIC4 (CLIC family member 4)
- PHGDH (phosphoglycerate dehydrogenase)
- DECR1 (2,4-dienoyl-CoA reductase 1)
- DEPP1 (DEPP autophagy regulator 1)
- AKR1C3 (aldo-keto reductase family 1 member C3)
- FAM13A (family with sequence similarity 13 member A)
- XPO7 (exportin 7)
- GLRX (glutaredoxin)
- PSAT1 (phosphoserine aminotransferase 1)
- NUPR1 (nuclear protein 1, transcriptional regulator)
- RAP1GAP (RAP1 GTPase activating protein)
- CYP1B1 (cytochrome P450 family 1 subfamily B member 1)
- SELENBP1 (selenium binding protein 1)
- SHANK2 (SH3 and multiple ankyrin repeat domains 2)
- BEX3 (brain expressed X-linked 3)
- HBD (hemoglobin subunit delta)
- ASS1 (argininosuccinate synthase 1)
- INHBB (inhibin subunit beta B)
- SFRP4 (secreted frizzled related protein 4)
- ACKR3 (atypical chemokine receptor 3)
- BAD (BCL2 associated agonist of cell death)

Down-regulated or lower (42):
- ANXA1 (annexin A1)
- CCNF (cyclin F)
- CD44 (CD44 molecule (IN blood group))
- CD9 (CD9 molecule)
- CHN1 (chimerin 1)
- CLU (clusterin)
- CNR1 (cannabinoid receptor 1)
- COCH (cochlin)
- COL1A2 (collagen type I alpha 2 chain)
- CXCL8 (C-X-C motif chemokine ligand 8)
- CXCL9 (C-X-C motif chemokine ligand 9)
- EFEMP1 (EGF-like fibulin extracellular matrix protein 1)
- FABP5 (fatty acid binding protein 5)
- FLNA (filamin A)
- FOSL1 (FOS like 1, AP-1 transcription factor subunit)
- IER3 (immediate early response 3)
- KRT13 (keratin 13)
- KRT15 (keratin 15)
- KRT5 (keratin 5)
- MGP (matrix Gla protein)
- MMP12 (matrix metallopeptidase 12)
- MSANTD2 (Myb/SANT DNA binding domain containing 2)
- NES (nestin)
- NFE2L3 (NFE2 like bZIP transcription factor 3)
- PHLDA1 (pleckstrin homology like domain family A member 1)
- PLPP2 (phospholipid phosphatase 2)
- PMP22 (peripheral myelin protein 22)
- PRKAR2B (protein kinase cAMP-dependent type II regulatory subunit beta)
- PTGS2 (prostaglandin-endoperoxide synthase 2)
- S100A10 (S100 calcium binding protein A10)
- S100A7 (S100 calcium binding protein A7)
- SATB2 (SATB homeobox 2)
- SET (SET nuclear proto-oncogene)
- SPRR3 (small proline rich protein 3)
- SPRY2 (sprouty RTK signaling antagonist 2)
- TF (transferrin)
- TGFB1 (transforming growth factor beta 1)
- TM4SF1 (transmembrane 4 L six family member 1)
- TNC (tenascin C)
- TUBB4B (tubulin beta 4B class IVb)
- UBE2S (ubiquitin conjugating enzyme E2 S)
- WEE1 (WEE1 G2 checkpoint kinase)
